Organism: Homo sapiens
Source: DSigDB
Evidence: expression signature from Connectivity Map microarrays

Up in MCF7 cells (2):
JAG1, SLC2A10

Down in PC3 cells (13):
ALOX5, AZGP1, BTF3P11, EPHB1, HMGB1P17, NRG1, PMS2P4, PRB1, PRB3, PTGER3, SCT, SIX3, SSX1

Up in PC3 cells (10):
NR4A2, CXCL6, UTP18, IL33R, DNAJB9, RGS4, IL24, TWF1, NCKAP1, VCAN

Compound: idoxuridine
